GLI1 HCT116 (8h) Knockdown GSE57871
Homo sapiens, Enrichr library RNA-Seq Disease Gene and Drug Signatures from GEO

Study: GSE57871
Set type: genes differentially expressed between conditions of a GEO RNA-seq study
Resource: http://www.ncbi.nlm.nih.gov/geo/

Up-regulated or higher (496):
LRRC59, ATP6V1A, CASP7, ODC1, CYCS, PAM, QSOX1, CCNC, EIF3L, RPLP0, LAPTM4A, PARK7, PFDN5, RPS10, NEBL, GNG12, RPL24, PLRG1, ASNS, MT-ND2, DDT, LAPTM4B, ALDOA, OLA1, DNAJB6,
NONO, RPL27, CDC37L1, APEX1, CALM1, FBXW2, POMP, RPS3, TMBIM6, KLHL21, RETSAT, JUN, RPL23, ARL6IP1, MT-ND4L, APP, ANXA3, TAX1BP1, MAP2K3, RPS19, NARS1, ANXA1, EEF2, RPS28, TPM2,
RPS18, CTNND1, ELOC, PGD, UQCRB, C19orf33, C11orf98, NCBP2, SERINC3, CD164, STMN1, NASP, GRN, LGALS1, P4HB, RPS27, TXN, API5, MFSD12, YBX3, PLCD3, DIAPH1, ATP5MC2, SIGMAR1, RPS21,
MAGEB2, RPS3A, TMEM131L, FKBP4, TOMM7, RPL9P8, MT-ND6, SUPT4H1, USO1, ATP6AP2, TMEM167A, MT-ATP6, COX6C, S100A11, FTL, RPL31, SURF4, NME2, PRPF8, IMPDH2, CTSA, GNAI1, RCC2, SQSTM1, PSMD4,
TEAD1, TKT, CTNNA1, TMSB10, PPP1CB, TUBB4B, NBR1, EIF3E, RDH11, RPS11, PRR13, DDX3X, NOLC1, HNRNPA0, CITED2, TPM4, RPS27L, RPS26, SOD1, SH3GLB1, CNN2, EIF3I, SDC4, SERP1, RPS13,
CAP1, COX20, CCNG1, IFFO2, PEBP1, SCOC, TES, MRFAP1, RHOB, NAP1L1, TMEM123, RPS29, AHSA1, ACTR2, ADI1, CD81, APLP2, FLII, TAF7, NQO1, MAPK1, HNRNPH2, GLS, EIF4A3, SELENOI,
NFE2L1, RPL34, PPP1CC, TAX1BP3, VAT1, MYL12B, TUFM, DAZAP2, MTPN, MTUS1, FTH1, UBA52, SMAD5, SRP14, ESYT1, RPL26, VCL, LRPPRC, SMARCD1, PLK2, BLTP2, ATP5F1C, SNF8, EMC10, SLC39A6,
MT-CO2, PSMD13, HLA-C, EEF1G, RPL30, GNAS, TMEM147, ATP5F1B, ARL5B, RPLP1, RPS27A, CS, CHP1, ENY2, EIF3H, CAV2, MT-ND3, CAV1, NRBP1, FXR1, CNN3, NCOA4, LIMA1, TMSB4X, ATXN7L3B,
FBL, COL12A1, RAC1, LTA4H, PPIA, PRKDC, ANXA5, ATP1B3, SLC25A5, UBE2D3, CCN1, RPL41, RPS15A, PTPN11, NDUFB9, RPL35, DHRS2, GSTP1, CLTC, RPL7, LDHB, PERP, PRDX6, MT-CO3, RPS25,
COPE, PFN1, COXFA4, RPS17, SERINC5, GNB2, NMD3, TUFT1, GABARAP, PITRM1, MLEC, YKT6, JPT1, COX6B1, EID1, ARPC2, TRAF4, SEC23B, HADHA, RPS4X, SEC23A, SSR3, EIF3M, RPS14, SUPT5H,
RPL18A, SMARCE1, TOMM34, PSMD2, JUND, BNIP3, CTNNB1, MT-CO1, ERP29, CFL1, CALM3, JUP, FAU, CLU, DNAJA1, MT-CYB, SLC2A3, TPM3, B2M, C8orf33, PABPC1, UBA1, YWHAQ, SERPINH1, ATP5MJ,
CDK6, PGK1, TTC19, RBM12, SF3B5, EIF2AK1, GOT1, CAMK2D, YWHAB, RPL32, RHOA, TWF1, TMEM64, TRAM1, MACROH2A1, DLD, MT-ND4, RPL39, DYNC1H1, HIPK3, COPB1, PRDX1, TSLIG3A, TMEM127, LSR,
APRT, MYL6, CSDE1, ATP1A1, MAP1LC3B, HAPSTR1, MTRNR2L8, MTCH1, MYL9, RPSA, ZYX, ADAM10, UQCRC2, SEMA3C, PITHD1, S100A6, RPL37A, GNS, DUSP3, CALR, SLC25A6, GNAI2, SELENOT, TSPYL1, EFR3A,
KRR1, BTF3, G3BP1, COTL1, EIF2S3, SLC25A3, LDHA, NARF, VCP, RPS2, ZNFX1, G3BP2, SYNGR2, UBB, WDR1, LRRK1, S100A10, CMPK1, RPL36, DSP, GUK1, HSPB1, ITGB1, ATP5F1E, GHITM,
COPS4, RACK1, EIF4H, EEF1D, CYFIP1, ACAT1, COX7C, PPM1D, PPP2R1A, H1-0, FAM168B, EEF1B2, TALDO1, CAST, TTLL12, AP2B1, NT5C2, PSAP, IST1, FTSJ3, TFRC, SUB1, RPL4, TSPAN13, AHCY,
PYGB, RPS20, YBX1, CLTA, ATP5F1A, FLNB, RPL10, SMS, QARS, PLOD1, AMOTL2, GLO1, CYB5R3, THBS1, EXOC7, RPS6, MT-ND5, RAB10, ARF4, SKP1, PMAIP1, HLA-A, NEU1, H1-10, DCXR,
PPA1, RPL12, IQGAP1, GARS1, RPLP2, PSMA4, MTRNR2L1, RPL5, RNF10, CEMIP2, BUD23, COPA, TUBA1A, TERF2IP, RPL28, PRKAG1, BRK1, PRKAR1A, RPL14, RPS16, RPS12, RTL8C, POLR2B, TRIM25, DYNLL2,
AP2M1, AC004057, DSTN, RPL19, DCTN5, HSBP1, MDH1, EIF2S1, RPL36A, TXNRD1, PDZD8, ST13, RPL27A, RPL22, RPL36AL, SFN, TAGLN2, CALM2, H3-3A, MT-ND1, ERRFI1, RPL9, SMARCC1, MTRNR2L12, PAICS,
PSMB4, TNFAIP1, TPT1, ADH5, HK2, YWHAG, RPL11, ATP6V1G1, CANX, GSR, GMFB, ATP5PB, PABPC4, NPEPPS, HLA-E, ADAR, COPB2, SRXN1, CAVIN1, M6PR, RPL8, SNRPD2, ISG15, KRT80, CCDC47,
DCAF13, AP3S1, UHMK1, LRRC58, EHD1, AP2S1, ATP6V0E1, URB1, RAB18, HLA-B, SERF2, RSU1, UBC, EIF3F, SEC61A1, PLS3, PHB1, LARS1, FLNA, RHOC, RPS5

Down-regulated or lower (497):
CCT5, BCCIP, LMNB1, TLE5, HSPA9, PDIA4, TNPO1, TSLIG3B, LY6E, DKK1, MCM6, RRM2, CDC6, PHC2, MRPL12, CLDN4, PTBP1, MCMBP, SDC1, ACTB, NOMO2, SERBP1, TMED10, DCAF7, SSRP1,
HACD2, B4GALT5, PSMC5, GNB1, PTMAP5, EIF4G1, LIG1, PPME1, ARF6, NIP7, MRPL42, NUCLEOLIN, INTS1, WASF2, MELK, HDAC1, POLR2H, PKM, PHB2, EREG, ERH, FKBP1A, PLPP2, RNPS1, STT3B,
PCLAF, POLRMT, HNRNPC, UBQLN1, CCNA2, STMN3, ACP1, DMAC2, ILF3, ATP13A3, HNRNPUL1, BUB3, DESI2, MALT1, TOMM20, PA2G4, ACTG1, ADGRE5, STK24, MTHFD1L, FSCN1, PGAM1, BZW1, EIF3C, SINHCAF,
TIMM50, NACC1, MRPS34, RBPJ, YWHAE, CHUK, TUBA1B, KPNA3, SLC1A5, HMGN1, DDX21, CYC1, SLF2, MCM4, MESD, CSNK2A1, DNAJA3, XPOT, FADS1, TXNDC5, GNL3, BRI3BP, HOXB7, TMEM97, NPM3,
MAPRE1, DDX39B, USP39, RPL3, CD44, TPI1, ESRP1, RBMX, CCAR1, DUSP6, HSP90AA1, PHLDB2, KITLG, VAPA, ATF4, UCK2, EIF4G2, CLDN7, SLC7A5, AHCTF1, AK2, SACK1H, BRD2, NUDC, RPS15,
SLC2A1, PRPF4, TMPO, TOMM22, RPL15, TNNT1, MTX1, TNFRSF12A, THRAP3, PABPN1, CYRIB, XPO1, HNRNPA2B1, ETV4, MORF4L2, MFN2, CNBP, RUVBL2, TPX2, MAD2L1, CAPN1, RPS23, HDGF, AP1G1, UBTF,
HMGA1, NUCKS1, MRPL49, ITGB4, OAT, TM4SF18, UBA2, RNF187, GOT2, WDR43, MAL2, METTL9, NOMO1, YME1L1, DYNC2I2, MCM2, H2AX, HNRNPAB, CTSB, DERL1, MYBL2, NCAPH, IPO9, CCND1, RCC1,
NUP188, VDAC1, GALNT10, GRSF1, AP3D1, CCT6A, HMGN2, CACYBP, SF3B3, PCBP1, SRSF3, PPP4R2, HSP90AB1, TOMM40, DNAAF5, TSC22D1, XRCC5, HSPH1, RPL22L1, HIPK1, GFPT1, UBE3C, DHX9, CDCA5, DHCR24,
MALL, ANKRD40, DTYMK, PCBP2, CHD4, YWHAH, SNX5, NOL11, EPCAM, ACTN4, NDC1, DDI2, JPT2, NSD2, EIF5A, PXN, SLC35F2, ATXN10, NTSR1, U2AF2, ASF1B, NAT10, MAPK6, RPS24, MARCKSL1,
KIAA2013, AK4, ATP2A2, PTMA, ID2, XPO5, UHRF1, ALYREF, DCBLD2, IARS2, CCNB1, ITPRID2, TSPAN14, HNRNPF, AZIN1, DDIT4, RBM3, STOML2, MRPS23, CCDC124, RAC3, IPO11, CYB5B, SNX6, FAM91A1,
PPIL1, MPDU1, UBR5, CBX1, UNG, TGM2, LMNB2, PLK1, GDF15, CDC42, VARS1, UBAP2L, MSX1, RANBP1, ST14, EZR, EIF4B, DDX24, SRRM2, PITPNB, RFC3, DBN1, MCM5, HMGA2, PTGES2,
DDX17, CPSF2, RPL13A, HS2ST1, EIF5, CRK, MCM3, HSPA8, PSIP1, ANP32A, PDS5A, FUBP1, MAT2A, PHLDA1, MCM7, H2AZ1, HSPD1, ATRAID, C1QBP, KDELR1, KPNB1, LYPLA2, CLIC1, HSPE1, ALDH1A3,
CERK, KIF22, SRSF1, DHX15, IER5L, ARF3, TRIOBP, CYP51A1, AXL, RAB5C, AURKA, PLEC, TCF25, NUP210, GINS2, USP22, EWSR1, ATAD2, GRK6, OTUD6B, HSP90B1, PRKACB, PPIB, UBE2S, SCD,
PDP1, TMED2, PUF60, LARP1, MYL12A, TRMT112, ANP32B, SNRNP70, CLSTN1, CKS1B, ATN1, RABL6, SLC16A3, MRPL37, EGR1, PSME3, CDC20, TCOF1, UBE2C, SUMF2, TUBB, XPO6, SYNCRIP, AIDA, CSNK1A1,
NELFCD, SLC39A14, CARM1, KRT18, PTGFRN, RNF138, TCF3, CIAPIN1, HACD3, CALU, NUDCD3, PGAM5, PEG10, TRIB3, RAD23A, LSM4, SLC38A1, DNMT1, CDK1, S100A16, PRELID1, CYP24A1, FAM120A, CNDP2, GMPS,
CRABP2, ATP1B1, HNRNPA1, NT5E, PTGES3, EIF4A2, YWHAZ, JAG2, FAM3C, ID1, CAND1, RAVER1, YDJC, CDC42EP1, PTPRF, TMEM9, B4GALT2, SMIM3, PES1, OTUD4, SKA2, DDB1, NCKAP1, TUBA1C, XRCC6,
S100A14, CDK4, SLC20A1, ITGA3, HNRNPD, DDR1, MYC, RABGGTB, SREBF2, NAB2, UQCRH, PSMD3, BMP4, ARHGDIA, PARN, SLC38A2, HMGB1, NDUFS1, AKAP12, MYBBP1A, RAN, UNC119B, EEF1A2, ITPR3, SMC1A,
FUS, DKC1, NUP58, ATP6V1C1, MKI67, SPRY4, SBF1, DLAT, CCT4, SLC7A1, DDX6, FAT1, PRMT5, KHDRBS1, TYMS, NDUFS5, ENTREP3, NUDT21, STIP1, TMEM245, HNRNPL, TLCD3A, NUP50, HNRNPK, RAB1A,
PM20D2, CD9, SRSF2, BUB1B, NAPRT, DPY19L1, ENO1, MAP4, MRPS18B, SNRPB, LAD1, KDELR2, RPL17, SAP18, SRPK1, LMNA, SET, GTF2I, SFXN1, H3-3B, WARS1, TFDP1, MORF4L1, BTBD2, TDG,
HSPA4, BCL2L1, DEK, C12orf57, SFPQ, RSL1D1, IRF2BPL, IER3, SF3B2, GGA2, FASN, SHC1, RAD21, HMGB2, RAD23B, CMTM4, HP1BP3, SLC25A10, ASPH, CBX3, ZNF207, RPL13
